Organism: Homo sapiens
Source: Enrichr library LINCS L1000 Chem Pert Consensus Sigs
Set type: genes differentially expressed after treatment with a drug or compound
Resource: https://maayanlab.cloud/sigcom-lincs/#/Download

Up-regulated or higher (244):
ABCA2, ACTN4, ADAM12, ADGRG1, AKAP8L, AKR1C2, AKT1, ALOX5AP, ANO10, ANP32E, ANPEP, ANTXR1, ARF6, ARPC1B, ASAP2, ASPH, ATF5, ATXN1, BACE2, BAG1, BATF3, BUD23, C2CD2, CA12, CAPG,
CAPN2, CARMIL1, CASP2, CBX1, CCND1, CCR2, CD1C, CDCA4, CDK12, CDK19, CDK2AP2, CEACAM5, CES1, CHMP6, CHN1, CHST2, CLDN3, CLDN8, CLIC3, CLPX, COL10A1, COX8A, CPB1, CRABP1, CREB1,
CTSB, CTSH, CX3CR1, CXCL5, CXCL8, CYB561, CYCS, DACH1, DBN1, DHRS2, DHRS7, DIO2, DLK1, DNASE1L3, E2F2, ECI2, EFHD2, EIF1AY, ELAVL1, ELOVL6, EML4, EPCAM, ETFB, F2R, FABP6,
FADS2, FAM114A1, FGF1, FKBP2, FOSL2, FXYD3, FZD2, GALNT3, GGH, GLI2, GLO1, GNA13, GOLGA8A, GORASP2, GPNMB, HEPH, HERPUD1, HSPA6, HSPE1, IDH2, IGFBP1, IGFBP2, IKZF1, IL6R, IQCE,
ISLR, ITPR3, JMJD6, JPT2, KDELR1, KIF5B, KLC1, KLF13, KLF6, KRAS, LGALS1, LGR5, LPAR1, LRP4, LRRC15, LRRC59, LSM5, LYN, LYPLA1, MAGEA12, MAGEA6, MAPKAPK3, MARCKS, MBD2, MBOAT7,
MBP, MCL1, MCUR1, METRN, METTL5, MMP1, MMP12, MMP3, MOBP, MOG, MT1E, MT1F, MT1G, MYLK, NAMPT, NCAM1, NCK2, NCOR2, NFASC, NPDC1, NRCAM, NSMCE4A, ODAM, ODC1, PAEP,
PALLD, PCDH9, PDE4B, PDIA3, PDIA6, PDLIM1, PEG10, PEG3, PKP4, PLAC8, PLIN2, PNMA2, POGK, POLE2, POLR2I, PPP2R3C, PRKAR1A, PSMD2, PTPRN2, PVALB, RAB11A, RAB11FIP1, RABAC1, RAI14, RALGAPA1,
RALGDS, RARRES1, REEP5, RFX5, RNASET2, RNPS1, RPS4Y1, RTN1, S100A8, SAT1, SDC1, SDF2L1, SELENOP, SEMA3C, SERPINA3, SERPINF1, SGPP1, SHTN1, SLC20A1, SLC2A10, SLC38A1, SLC39A4, SLC39A6, SLC43A3, SNX6,
SOCS2, SORD, SPAG9, SPATA20, SPINK4, SPON2, SPP1, SPTSSA, SQOR, ST18, ST3GAL5, ST6GAL1, ST6GALNAC2, SUB1, SYNGR2, TACSTD2, TBC1D9, TFF1, TFF3, TGFBI, TLK2, TMEM147, TMEM14A, TMEM248, TMEM45A,
TNFSF10, TNNT1, TPD52, TRAM1, TUBB2A, TUBB2B, TUBB3, TUBB6, U2SURP, UBE2S, UCP2, WIPI1, XPNPEP1, YWHAQ, ZNF217, ZNF264, ZNF274, ZNF586, ZNF587

Down-regulated or lower (245):
AKAP8, PLTP, FOXO3, CHIC2, ATP5PB, CBS, SHB, CAB39, GAPDH, HAPLN1, CCL18, ATF3, LCN2, PFDN5, IMPDH2, CTSZ, DMD, IRS2, APOD, RBM34, PRKACB, BMP4, TEK, TAGLN2, SLC15A2,
ATP9A, DDX60, CRCT1, HES1, ARHGAP29, TMEM47, FBLN5, JAG1, CSGALNACT1, PDGFC, AMMECR1, ZNHIT3, PRKCQ, NR2F6, ZMIZ1, LEPR, SNCA, MPP1, SPRR2B, TBC1D8, PLCB1, MGST2, IGLL1, MMP2, CD163,
SSBP2, CAMK2N1, GULP1, IL7R, SNX5, SLPI, MAOB, TNS1, TYMS, FOXF1, NR4A2, MTF2, PHIP, RPL35, CHRDL1, SLC27A3, SUPV3L1, TRHDE, CTSA, FGFR2, FABP4, PPP2R3A, PSMD5, IGF2BP2, CCL19,
PKD2, CEBPD, CHP1, SELL, UPF3B, RETREG2, FLRT3, GPX3, INHBB, PLXND1, SNAPC1, KLK10, HERC6, MAMLD1, SPOCK2, CHAC1, ZSCAN31, SCEL, ABCB6, TM4SF4, APOC1, AKAP12, PIK3C2B, LPAR2, CEMIP2,
CR2, MID1IP1, TASP1, TMX4, ERG, CALML3, TFPI, WASF3, CXCL12, RBPJ, GNAQ, OXTR, CA2, BMP2, APOE, CD52, CXCL13, CRBN, FOXJ3, SORBS1, CDH6, PITX1, KCNJ16, TRMT5, FAM13A,
DYRK3, FOS, TARP, TMOD1, LTA4H, EFNB2, SESN1, CTH, CD36, GADD45B, PCK2, EPHA3, MID1, PLBD1, CPA3, YBX3, ALDH5A1, DUSP1, RCBTB2, EPHA2, PDZK1, LEPROTL1, LY6D, SLC35D1, ATP6V1D,
AGL, GABARAPL1, MEIS1, GATA6, VWF, PIK3CA, RHCG, MOCS2, CXCL10, ASS1, CD40, PSIP1, DEPP1, CXCL14, TPM2, HOXA5, LYPD1, TMEM100, SLC2A3, PSMB7, SLC1A4, ERBB3, PLK2, WASHC4, SERPINE2,
GIMAP6, TSPAN12, DIAPH2, AHSP, DUSP6, ITGAE, ARL4C, WASF1, PQBP1, ZBTB18, DOK5, MAFB, ZBTB16, SLC38A2, FHL1, TOR1A, SLIT2, MTHFD1, RSRP1, MYH10, HBEGF, TMEM176B, GREM1, ZFYVE26, NPR1,
MARF1, SST, IARS2, AHCY, SPRY1, PRPF4, KLK6, HSD17B11, ERAP2, CRNKL1, P2RX5, PCNA, PPP1R3C, DDIT3, EGR1, CHIT1, MET, PCTP, ASCC3, TCAF1, PPP1R1A, ELMO1, SERPINB1, ID1, ZFPM2,
VAMP1, CDH5, NOP56, CD96, STOM, GRWD1, ANXA1, ADGRG6, LAMA3, TMEM131L, ARG1, BSPRY, RPL14, NUDT11, MBNL2, SNAP29, HBD, FGF13, HLA-DMA, RPS5

Gene set: BMS-906024
